Set: Gefitinib_NCI-H2030
Species: Homo sapiens
Database: Harmonizome dataset Tahoe Therapeutics Tahoe 100M Perturbation Atlas
Description: Gefitinib perturbation in NCI-H2030 cell line (Tahoe Therapeutics)
Set type: drug perturbation
Association: gene-drug perturbation associations by differential expression of gene following drug perturbation
Measurement: gene expression by RNA-seq

Increased expression (100):
RPS4Y1, WDR43, PABPC1, PUM1, TXNRD1, PTK2, ANKRD11, CRIM1, RBM39, PPP3CA, NFAT5, MKLN1, EEF2, UBR5, ERBIN, HNRNPC, RICTOR, FMNL2, RASAL2, SLC38A2, ROBO2, CNOT1, RBM25, ARIH1, BRD2,
ZFAND3, LPP, FLNB, APP, TRIO, HSP90AB1, WAC, TPD52, PDIA6, CCNL1, HDAC9, ASH1L, DSCAM, COPA, ZNF207, TBL1XR1, IGF2, INO80, PARD3, PPP1R15A, RSRC2, SIK3, MLLT10, NPM1, CYRIB,
ERO1A, XRCC5, AKAP13, YTHDC1, MACF1, FNBP1L, HNRNPDL, PPP2R2A, LDHA, USP3, BIRC6, SMURF2, NUP58, PLOD2, ACACA, HNRNPH3, UBASH3B, PPP6R3, PUM2, PAPOLA, PAWR, ITCH, YME1L1, GLG1, ABL2,
SETD5, RHOA, USP36, KYNU, SREK1, PLS3, THBS1, SYNCRIP, P4HB, CASC3, KDM3A, SMOC1, UBAP2L, AP2B1, RBPJ, SFPQ, RNF145, LOC102724023, MARK3, NOP58, MARCHF6, FGB, IST1, ANXA1, TNRC6B

Decreased expression (100):
- PDE4D (phosphodiesterase 4D)
- MT2A (metallothionein 2A)
- GRAMD1B (GRAM domain containing 1B)
- GAPDH (glyceraldehyde-3-phosphate dehydrogenase)
- TMSB10 (thymosin beta 10)
- PM20D1 (peptidase M20 domain containing 1)
- WWOX (WW domain containing oxidoreductase)
- TM4SF1 (transmembrane 4 L six family member 1)
- BIRC3 (baculoviral IAP repeat containing 3)
- RPLP1 (ribosomal protein lateral stalk subunit P1)
- TFPI2 (tissue factor pathway inhibitor 2)
- NNMT (nicotinamide N-methyltransferase)
- TFPI (tissue factor pathway inhibitor)
- TPT1 (tumor protein, translationally-controlled 1)
- RPL23 (ribosomal protein L23)
- RPL35A (ribosomal protein L35a)
- PITPNC1 (phosphatidylinositol transfer protein cytoplasmic 1)
- RPS21 (ribosomal protein S21)
- IMMP2L (inner mitochondrial membrane peptidase subunit 2)
- COXFA4L3 (cytochrome c oxidase associated subunit FA4L3)
- RPS8 (ribosomal protein S8)
- SEMA3A (semaphorin 3A)
- OSMR (oncostatin M receptor)
- CYP24A1 (cytochrome P450 family 24 subfamily A member 1)
- RPS24 (ribosomal protein S24)
- VIM (vimentin)
- IER3 (immediate early response 3)
- RPS19 (ribosomal protein S19)
- LOC112694756 (uncharaterized LOC112694756)
- HSP90AA1 (heat shock protein 90 alpha family class A member 1)
- FNDC3B (fibronectin type III domain containing 3B)
- LGALS1 (galectin 1)
- RPS20 (ribosomal protein S20)
- RPL9 (ribosomal protein L9)
- YWHAZ (tyrosine 3-monooxygenase/tryptophan 5-monooxygenase activation protein zeta)
- ATXN1 (ataxin 1)
- CXCL8 (C-X-C motif chemokine ligand 8)
- IGF1R (insulin like growth factor 1 receptor)
- NCOA7 (nuclear receptor coactivator 7)
- HMGB1 (high mobility group box 1)
- RAD51B (RAD51 paralog B)
- SOD2 (superoxide dismutase 2)
- ATP5F1E (ATP synthase F1 subunit epsilon)
- RPL30 (ribosomal protein L30)
- ACTG1 (actin gamma 1)
- RPL36 (ribosomal protein L36)
- SEMA3C (semaphorin 3C)
- RPL19 (ribosomal protein L19)
- IL6 (interleukin 6)
- RPL38 (ribosomal protein L38)
- S100A10 (S100 calcium binding protein A10)
- FHIT (fragile histidine triad diadenosine triphosphatase)
- ITGA2 (integrin subunit alpha 2)
- RPS5 (ribosomal protein S5)
- BASP1 (brain abundant membrane attached signal protein 1)
- RPS29 (ribosomal protein S29)
- FTH1 (ferritin heavy chain 1)
- PDE10A (phosphodiesterase 10A)
- RPL26 (ribosomal protein L26)
- HSPD1 (heat shock protein family D (Hsp60) member 1)
- PTP4A1 (protein tyrosine phosphatase 4A1)
- RSPO3 (R-spondin 3)
- NHSL1 (NHS like 1)
- ATP11A (ATPase phospholipid transporting 11A)
- EDIL3 (EGF like and discoidin domains 3)
- RPL34 (ribosomal protein L34)
- LRMDA (leucine rich melanocyte differentiation associated)
- RPL4 (ribosomal protein L4)
- TUBA1B (tubulin alpha 1b)
- RFWD3 (ring finger and WD repeat domain 3)
- RPL28 (ribosomal protein L28)
- STAT1 (signal transducer and activator of transcription 1)
- S100A6 (S100 calcium binding protein A6)
- RPL12 (ribosomal protein L12)
- ELL2 (elongation factor for RNA polymerase II 2)
- RPS16 (ribosomal protein S16)
- TTC28 (tetratricopeptide repeat domain 28)
- WDR59 (WD repeat domain 59)
- RPL36A (ribosomal protein L36a)
- NT5E (5'-nucleotidase ecto)
- RPL27 (ribosomal protein L27)
- PSMA7 (proteasome 20S subunit alpha 7)
- SLC25A37 (solute carrier family 25 member 37)
- RPS12 (ribosomal protein S12)
- BMP6 (bone morphogenetic protein 6)
- PRDX1 (peroxiredoxin 1)
- BMP5 (bone morphogenetic protein 5)
- FTL (ferritin light chain)
- TUBB (tubulin beta class I)
- PFKP (phosphofructokinase, platelet)
- RPS17 (ribosomal protein S17)
- MYL6 (myosin light chain 6)
- YWHAB (tyrosine 3-monooxygenase/tryptophan 5-monooxygenase activation protein beta)
- RPL37 (ribosomal protein L37)
- CLIC1 (CLIC family member 1)
- PRKN (parkin RBR E3 ubiquitin protein ligase)
- S100A11 (S100 calcium binding protein A11)
- ATF5 (activating transcription factor 5)
- EPGN (epithelial mitogen)
- SOX4 (SRY-box transcription factor 4)
